Gene list: Point Recognition Motif Cstf2 GSE152976 1
Species: Mus musculus
Database: Enrichr library RNAseq Automatic GEO Signatures Mouse
Study: GSE152976
Set type: genes differentially expressed between conditions of a GEO RNA-seq study

Up-regulated or higher (250):
1700037C18Rik, 2610042L04Rik, 4930431P19Rik, 4930579G24Rik, 6430571L13Rik, 9930012K11Rik, A2m, Aard, Abcc12, Acad12, Acsm5, Adam18, Adprhl1, AI661453, Akain1, Dao, Apol8, Aqp3, Aqp6, Arhgef33, Atoh7, Atp2a3, Barhl2, Btg1, Ca4,
Ca8, Ca9, Calb2, Calhm4, Casp12, Casq2, Cbln1, Cbln3, Ccr2, Cd70, Cdc42ep4, Cdh15, Cdkn1b, Cep72, Cep76, Cerkl, Ces5a, Chn2, Cklf, Cnksr3, Cnpy1, Colq, Comtd1, Cripto, Ctxn3,
Cxcr4, Ddah2, Ddo, Dhrs11, Dhx58, Dusp23, Egfl8, Ehd1, En2, Eomes, Epn3, Evx2, Ezh2, Fam107b, Fat2, Fbxl22, Fgf7, Fhl4, Foxb1, Gabrd, Gadd45a, Galm, Galnt15, Gdf10, Gm10163,
Gm10604, Gm11637, Gm12070, Gm12854, Gm16147, Gm16588, Gm20517, Gm3086, Gm4791, Gm7162, Gm7276, Gm9903, Gnmt, Gprc5c, H1f4, H2-D1, Hacl2, Hes3, Hexim2, Homer3, Hoxb3, Hsd3b7, Hspb3, Hyi, Ier3,
Igha, Il16, Il22b, Inpp5a, Ip6k2, Irx3, Kat2b, Kcng4, Kcnn4, Klk6, Krt25, Krt26, Lbx1, Ldlrap1, Ldoc1, Lhx1, Lhx5, Lmx1b, Lrrc38, Lsm7, Lsmem1, Ltbp2, Lurap1, Ly6g6e, Mab21l1,
Mab21l2, Mamdc2, Mapk12, Mapk13, Marchf11, Marveld2, Mdfi, Meis1, Mindy1, Mkrn3, Mmp23, Mrgprf, Ms4a4b, Mtfr2, Mus81, Mybpc3, Neurod1, Ngp, Nhlh2, Npepl1, Nr1h3, Nradd, Nrep, Nt5dc1, Nudt22,
P2rx3, P2ry4, Paqr6, Patj, Pax2, Pax3, Pax6, Pcbd1, Pcp2, Pctp, Pdzd9, Pigh, Pkib, Pkp3, Pld5, Plekhf1, Plscr1, Ppp1r17, Procr, Prom1, Prom2, Proser2, Prph, Pstpip2, Pvalb,
Pmp22, Rab37, Rfc3, Rgl3, Rgs8, Rhod, Ripply2, Rln3, Rnf122, Rnf182, Rpain, Rpl27rt, Rps6ka1, Rrp8, S100a9, Sap18, Sapcd1, Scnn1g, Sdc1, Spp1, Sh3bgr, Shf, Shisa8, Skor1, Skor2,
Slc11a1, Slc1a6, Slc22a4, Slc2a4, Sat2, Slc39a8, Slc5a1, Slc6a5, Sln, Smpx, St18, Stap2, Stard5, Steap4, Stk17b, Syt12, Syt9, Tafa3, Tbata, Tcp11, Tfap2b, Tlx3, Tmem163, Tmem266, Tnfrsf11b,
Tnfsf12, Tph2, Tprn, Trmt9b, Tsc22d3, Tspan4, Tuba8, Tunar, Twist1, Ucma, Ufsp1, Unc13d, Usb1, Vim, Vwa7, Wnt7a, Xpnpep2, Zfp385c, Zfp521, Zfp658, Zfp820, Zic1, Zic2, Zic4, Zic5

Down-regulated or lower (250):
9330159F19Rik, A530064D06RIK, Adam8, Ak7, Ak9, Alox12b, Amd-ps3, Asb14, Atrnl1, AW822252, Axdnd1, BC100451, Brd8dc, Bub1b, C1ql2, C3ar1, Ca5a, Cacna2d1, Casz1, Catspere2, Ccdc171, Ccdc3, Ccdc33, Ccdc73, Ccl27al,
Cdc50c, Cdc6, Cdh9, Cdk6, Cebpb, Cenph, Cfap52, Cfap54, Cfap69, Cfap77, Chrna7, Cldn19, Clec18a, Cntnap5a, Col4a4, Cracr2a, Crb2, D430019H16Rik, Dclk3, Ddx4, Dgat2l6, Dnai4, Dock2, Dock8, Dqx1,
Ecel1, Ednra, Efcab6, Emx1, Epcam, Erfe, Esco2, Eya1, Fign, Fnbp1l, Foxa1, Gabrr2, Galnt14, Galntl6, Galr2, Ganc, Gask1a, Gcnt2, Gen1, Gfy, Gm10382, GM10571, Gm12783, Gm12788, Gm12889,
Gm12941, Gm13199, Gm13303, Gm14849, Gm14914, Gm15538, Gm15696, Gm16503, GM17732, Gm18492, GM20388, Gm21811, Gm37601, Gm42718, Gm5987, Gm6480, Gm7361, Gm8108, Gm9804, Gnb1l, Gpr176, Gpr21, Gpr83, Grem2, Grm5,
Gucy2e, Hnrnpa1, Homer2, Hpcal4, Htr3a, Htr5a, Htr6, Htra4, Igf2bp2, Ighg2c, Ikzf1, Ildr1, Irs4, Irx6, Itga8, Itpr2, Kcna4, Kcnc2, Kcnrg, Kcns2, Khdc3, Kif27, Kirrel2, Klhl10, Mafa,
Knstrn, Krt18, Krt2, Krt23, Krt73, Krt9, Lct, Lhx6, Lrp2, Lrrc43, Map2, Map3k19, Mas1, Masp2, Mcm10, Mdfic2, Mki67, Mpl, Mroh8, Mterf1b, Mybpc2, Mylk3, Myo5b, Myocd, Mypn,
Neurog2, Npff, Npr3, Nptx2, Npy5r, Nr2e1, Nrp1, Nup210l, Nusap1, Odf4, Oprm1, Or51e2, Otogl, Pabpc5, Pakap, Parpbp, Pcdh7, Pcdhb5, Pcsk9, Pde8b, Pdgfra, Pdk1, Pigl, Pkd2l1, Pkhd1l1,
Plppr4, Ccn3, Pnma1, Poln, Potefam3a, Potefam3b, Ppp1r3g, Prlr, Prtg, Ptk2b, Rab38, Reps2, Retn, Rfx3, Rhox4b, Ripor2, RP23-453P1.2, Rpap3-ps2, Rsph10b, Sack1f, Sh3tc2, Shroom2, Sinhcaf, Slc17a2, Slc30a10,
Slc39a10, Slc4a10, Slc7a4, Smarca1, Smoc2, Sntb1, Sox11, Spaar, Spag17, Spata31d1e, Spata45, Spef2, Spib, Spink10, Spint1, Sstr5, St6gal2, St6galnac5, Stn1, Sytl5, Tac2, Taf7l, Tafa2, Tekt2, Tgfb2,
Tgm4, Thbs2, Thrb, Tigd4, Tmc4, Tox, Traip, Trim15, Trim43c, Triml2, Trpc6, Tsku, Tstd1, Ttc34, Ttll11, Ttll8, Ube2c, Vmn2r29, Vsig10l, Vwa3b, Vwce, Wnk4, Xlr3b, Zdhhc12, Zfp541
